Set: MGS371 Human aged mixed TA TP EDL tibial muscular dystrophy v healthy GSE42806
Species: Homo sapiens
Database: Enrichr library SysMyo Muscle Gene Sets
Study: GSE42806
Set type: genes differentially expressed in disease samples or models against controls
Resource: http://sys-myo.rhcloud.com/

Up-regulated or higher (245):
USP53, CHAMP1, UTP23, PFDN5, PLIN4, GPBP1L1, MAP3K7, POGZ, SCN3A, ROMO1, DNAJB14, NFIB, RLIG1, RIF1, DNASE1L1, RANBP2, FGD4, ZNF514, BCL6, PPDPF, RPLP2, ADIRF, CEP350, TRIM23, MT1E,
CWC15, MYO18B, BRCC3, RICTOR, GINM1, TMEM106B, TRAPPC8, TAOK3, CDV3, PHIP, RSBN1, UNC13C, PPP1R3A, CHD8, ZNHIT6, ABRAXAS1, RETREG1, USP47, SH3GLB1, ANGPT2, PTER, ZBTB20, TUBD1, RALGDS, EEF1A2,
EDEM3, CUL1, CFLAR, EXOSC8, TMED2, FUS, RRM1, FASN, PRKCI, TMEM52, ABCA1, C5orf24, FMO2, GTF2H5, KLHL8, ZNF274, PIK3CA, CEBPZOS, GBP3, DHX36, OFD1, NEK7, ZNF652, CITED2, SIX1,
WASHC4, MINDY2, CDC42EP3, OXR1, ADAM10, ACSM5, GATD1, PRRX1, GTF2IRD1, RBMS3, THAP9, COX7A1, IARS1, MGC16275, SLC38A4, CNOT4, HNRNPA3, ZNF493, RYR1, IL6ST, SECISBP2, NUDCD2, PGM2L1, MED25, UQCRQ,
MBNL1, ZNF140, ABCA9, ZNF146, SYVN1, DICER1, ZNF708, SF3B6, C2CD4B, KMT2C, CAT, TMTC1, SRRM1, TXNIP, SPEN, AC098614.2, ATXN2, SPTB, C10orf71, SRSF4, MSANTD2, ZNF565, DDX55, SUPT20H, INTS2,
TCEA3, FKBP3, SNAP29, SETD5, NDUFV3, CRYBG3, ATP1A2, TSHZ1, GBF1, ADGRF5, ZNF148, DNAJC21, MAST2, SNRPD2, ADPRM, YIPF5, HIC2, USP1, HELZ, COL4A3, OSBPL11, AQR, SLC35A3, QSER1, CHMP2A,
ZNF638, ATP6V1G1, SEC24B, COXFA4, RBFOX1, LSM7, ZNF207, RMND1, NDUFB2-AS1, RP11-6N17.4, PDK4, DENND4A, LNPK, RPL11, DMD, OCIAD1, MLLT10, NUPR1, SKIC3, MXI1, KMT2E, CHRNB1, AP000769.1, MRPS31, DIS3,
WDR43, STAG2, SECISBP2L, TRIM52, PCNT, RPS24, FMR1, RAB2A, RP11-111E14.1, MYCBP2, RPL38, DDX19A, NDUFS5, PRKDC, PWWP3B, TMEM181, ATL2, SUZ12, KPNA3, RP11-700J17.2, TMEM260, USP34, RP11-553L6.5, AHCYL1, GAS2,
RHOQ, PSMC2, SPPL2A, CUL5, SLX9, EIF3K, KLHL23, RP11-83A24.2, STAG1, ZNF12, PPDPFL, FBXO11, KLF9, BNIP3L, OSBPL8, G2E3, RAD21, TUG1, ARMC1, ECHDC3, KAT6B, PLPP3, YBX3, BRD10, TOMM7,
RSBN1L, CPSF7, HINT3, FAR1, RP11-138A9.1, CEBPZ, HMGXB4, ZMYND11, MAP3K2, ATP5MGP2, CDK13, XIAP, HSP90AB1, NDUFB7, SLC71A1, HYCC2, GATAD1, LYRM7, CCNG1, MIGA1
